AA-91-SB25_1uM
Homo sapiens, Harmonizome dataset NIBR DRUG-seq U2OS MoA Box Gene Expression Profiles

Dose=1uM, Nms-P715, Ttk protein kinase inhibitor targeting TTK (Novartis, 44556162)

Link: https://pubchem.ncbi.nlm.nih.gov/compound/44556162
Set type: drug perturbation
Association: gene-drug perturbation associations by differential expression of gene following drug perturbation
Measurement: gene expression by RNA-seq

Decreased expression (2):
KIF20B, SPTBN1
